Gene list: BC-22-DS93_1uM
Species: Homo sapiens
Database: Harmonizome dataset NIBR DRUG-seq U2OS MoA Box Gene Expression Profiles
Description: Dose=1uM, 4-(2-Cyano-5-ethyl-7,7,10,10-tetramethyl-8,9-dihydronaphtho[2,3-b][1,5]benzodiazepin-12-yl)-2-fluorobenzoic acid, Retinoid RXRalpha Antagonists targeting RXRA (Novartis, 23626229)
Link: https://pubchem.ncbi.nlm.nih.gov/compound/23626229
Set type: drug perturbation
Association: gene-drug perturbation associations by differential expression of gene following drug perturbation
Measurement: gene expression by RNA-seq

Increased expression (7):
- BUD31 (BUD31 spliceosome associated protein)
- PPDPF (pancreatic progenitor cell differentiation and proliferation factor)
- TNNT1 (troponin T1, slow skeletal type)
- THOC6 (THO complex subunit 6)
- RHOG (ras homolog family member G)
- RACK1 (receptor for activated C kinase 1)
- KLK6 (kallikrein related peptidase 6)

Decreased expression (1):
NOTCH2
